Gene list: A549 RUXOLITINIB 1ΜM 24H
Species: Homo sapiens
Database: Enrichr library Sciplex Drug Perturbation Signatures 2025
Set type: genes differentially expressed after treatment with a drug or compound
Resource: https://jaspar.elixir.no/

Up-regulated or higher (500):
L2HGDH, DOCK10, EMC10, COX8A, CLIC4, TKT, RPL31, PRR11, ASPH, TRPC4AP, HNRNPM, ZC3H12C, HACD1, NOP58, HJURP, DLGAP5, UGDH, XPO4, PRDX1, MACROD2, ATP5PB, TARS2, S100A6, CD81, TPX2,
CBX5, RNF43, SLC7A11, NUDC, COX4I1, USP3, PPARG, PLEKHA5, SGPP1, FIGN, CUL3, CENPK, TCTN3, SNX24, AHNAK2, KCTD1, DBF4B, KIF2A, BIRC5, FLNA, CLINT1, BICRAL, HSP90AB1, RAB34, CDC42BPB,
MYO10, MMP7, CNKSR3, PSMD2, PDSS2, GRPEL1, RPL35, YLPM1, DDX56, PLEKHA8, SET, RPL8, S100A10, NPTN, PISD, CEP83, HNF1A, PMM2, RPN2, DAND5, ZNF668, SRSF7, LARP1, NUSAP1, RHBDD3,
MSRB3, PUS7, PPP1CA, ANKRD11, AP3D1, TIMM50, MPP3, SRP68, POTEF, TXN2, RTF2, RBM15, PYM1, CPA6, LAMP1, KDM3B, FTSJ3, LMO4, CHURC1, NUP214, RPL11, VMP1, PDIA6, VCP, MCPH1,
HELZ, TACC1, GCLC, TCF25, ANXA1, PSMA7, PAK4, FLYWCH1, NETO2, PAWR, CNOT10, IMMT, IRF2BP2, CDC42EP4, KLF7, AKR1C2, TK1, BRCA2, TNS3, MIB1, PRKDC, GART, LRP8, CSNK2A2, CAPNS1,
PDE7B, KRT18, CAMK2G, SRP72, PKP4, GGH, SMAD3, EMP2, BCL9L, SEC24B, MTDH, WRN, TFRC, TMSB10, MYCBP2, SANBR, FBXL4, FAT1, MCFD2, TGOLN2, SLC7A5, SEZ6L2, CCT3, MYO1B, LAMC1,
PRDM4, NCOA3, POM121, EPB41L1, CEP55, RPL35A, KPNB1, AHNAK, SOAT2, POLA2, KANK1, ACBD6, ST3GAL2, KIF4A, IKBKB, ITGB5, ZFR, PILRB, HEATR5A, PKM, EIF3B, SMAD2, KRT81, LDHA, IGF2BP1,
AURKA, PARD3B, SNTB2, ANXA2, MFSD8, CYTH3, SETD3, TRIM33, SFTPA2, NF2, STIL, AKR1B10, CLN6, POLE2, RNF111, TLN1, RBM47, REV1, PALLD, COXFA4, ZC3H7A, ABCG2, CERS6, ABTB3, CHML,
MKI67, GCNT2, RNASEH1, NCOR2, SFPQ, HELLS, KTN1, NUP153, TM4SF4, COX6A1, NR2F2, CALM2, CDC42BPA, SFSWAP, KPNA3, PACSIN2, COPA, PHACTR4, PPDPF, HSPA4, BRCA1, DNAJC22, BRI3BP, CUEDC1, MYO5C,
UBR4, GAPDH, FRYL, DCBLD2, TPT1, HDAC2, HM13, BRF1, ECE1, PSMA4, MRPL13, TASOR2, GFRA1, KRT19, BLTP1, UBE2G1, NTRK3, ZNF367, TNPO3, GALNT1, NACA, TRAP1, CENPE, SELENOI, NEDD8,
MUSK, TBC1D5, GGT1, KATNBL1, DHCR7, RPS13, PROC, UACA, ABCC2, PTBP3, RHOC, MSH6, BSG, VPS45, MLXIP, TM4SF1, SOS1, ACACA, KRT7, SETX, CLCN3, WAPL, SLC2A1, PCCA, SP2,
USP33, POLG2, ZWILCH, MPG, TUBA1B, RORA, UBA2, CREBBP, HSPA5, ZDHHC5, STAG2, SOCS4, CD151, ENO1, RNF169, PTPN11, VIM, MCM7, CREB1, GALNT2, HSPD1, HSPH1, NIPSNAP2, CNOT4, NQO1,
ZFAND3, CEACAM6, MIPOL1, UBL4A, RPL14, MFSD11, SLMAP, NOSIP, PUM1, TRAM1, CHN1, HS2ST1, CKAP5, DTL, PPP1R12A, CHD8, HNRNPA1, PA2G4, FOXM1, RPAP1, ENOPH1, SSRP1, PICALM, TOP2A, POLR3H,
PCM1, GNPNAT1, MAML3, GEMIN5, UTP18, ZRANB1, ACTN4, WAC, UBXN4, ATP6V0A1, RAB10, BABAM2, MTCL1, BLM, TPI1, MAPKAP1, HSPB1, UTY, USP22, CHID1, YWHAB, MARCHF6, TCP11L1, DIAPH1, TGFBRAP1,
ACO2, MBD5, DSG2, ZBTB20, KIF14, FTH1, EIF4G2, DENND5B, DYM, ABCC1, NAT10, DDTL, RPLP1, NOL11, KANSL1L, GGA2, HUWE1, PDE7A, EML1, ARID4B, CADM1, CELF1, CLPTM1, RPL15, RUFY2,
YWHAE, CSE1L, GMPS, UBC, DCAF7, UBB, HEATR1, LYPLA1, SLC38A9, TRAK1, SNRPB, ACTR1A, SRGAP1, SLC45A4, RYK, TPM3, PHGDH, PFN1, PARN, ATP5F1B, KIF2C, UBE2H, EZR, ATXN7L3, SERBP1,
TMEM97, PRRC2C, P2RY6, ZNF407, FUT8, KRT8, TSC1, ABCB7, WDR7, NRCAM, RPLP2, SCD, ST3GAL3, FLNB, ARIH1, IQGAP1, CENPF, YIF1B, MAP7, CPLX2, SMAD6, ODR4, IP6K1, NAT8, ALDH1A1,
MAML2, GULP1, BCAP31, PCSK5, PPIB, ITPK1, PLEKHB2, SASS6, ANKRD16, WDR70, KDELR1, TAF2, TOB1, STK24, MUC13, RPS2, NIPSNAP1, MARK2, SSB, KIF18B, KHDC4, PABPC1, HSPA9, LAPTM4B, ATAD5,
TMEM258, DMWD, PRSS23, HPRT1, GAN, ZCCHC14, ATG14, PROCR, SMC3, TUBD1, BLVRB, ASCC2, LMBR1, AKR1C1, RHOA, ACTG1, AKAP1, TMEM184A, SIL1, MAP4, TUBB4B, SPC25, NCAPD2, TMEM109, SYT1,
RGS3, XRCC6, KIAA1191, RPSA, PLEC, CSTF3, PRKAR2A, PRKAG2, DPP8, MYBBP1A, DST, CCND3, HACD3, ALDH3A1, CKAP2, AHCYL1, UQCRB, SKIL, BAZ1A, PLCH1, GIT2, BLTP2, BICDL1, TBC1D14, ABTB2

Down-regulated or lower (500):
AAGAB, AAK1, AATF, ABCC3, ABCC4, ACSL3, ADAM10, ADCY6, AGAP1, AGFG1, AGO2, AHI1, AK1, AKAP12, AKAP13, AKT3, ALCAM, ALDH16A1, ANAPC16, ANK3, ANKRD44, ANKS1B, ANXA13, AOPEP, APBB2,
ARHGAP26, ARHGAP35, ARHGAP5, ARHGEF12, ARID1A, ARL4C, ASAP1, ASH1L, ATAD2B, ATF7IP, ATF7IP2, ATG10, ATIC, ATM, ATOSA, ATP1B1, ATP1B3, ATP6V1A, ATP8B1, ATXN1, B4GALT1, BAIAP2L1, BAZ2B, BCL2L1, BICC1,
BIRC6, BMPR1B, BMPR2, BTBD9, C5, CA12, CACNA1D, CACNA2D1, CACNG8, CAMK2N1, CAMSAP2, CAMTA1, CANX, CAPZA2, CATSPERB, CAVIN1, CCAR1, CCDC57, CD2AP, CD63, CD99L2, CDK19, CDKAL1, CDR2, CENPB,
CFH, CFLAR, CHD1, CHD9, CLASP1, CLIP1, CMTM4, CNNM2, CNTN1, CNTNAP3, CNTNAP3B, COG5, COPS3, CORO1C, CP, CPPED1, CPT1A, CRTC3, CSGALNACT1, CSTPP1, CTBP2, CTDSPL, CUX1, CYB5B, CYP24A1,
DAPK1, DCP1A, DENND4C, DIP2C, DIPK1A, DMXL1, DMXL2, DNAJB14, DNAJC10, DNAJC13, DOCK5, DOCK9, DPY19L3, DRC8, DTNB, DUSP4, EARS2, ECI1, EFNA5, EHBP1, EIF2S2, EIF3J, ELL2, ENAH, EP400,
EPHX1, ERBIN, ERC2, ERRFI1, EXOC6, EYA4, FAM13B, FAM168B, FAM177A1, FAM193A, FBXL20, FBXL5, FCGBP, FCHSD2, FGA, FGD4, FGD6, FGG, FHIT, FN1, FNDC3B, FOSL1, FOXP1, FRMD3, FUCA2,
GABRB3, GALNT15, GAREM1, GATAD2A, GBE1, GFM1, GLIS3, GLS2, GMDS, GNB5, GNE, GNS, GOLGB1, GOLM1, GON4L, GPATCH8, GPCPD1, GPR135, GPRC5A, GSK3B, GYS1, HACD2, HDAC8, HDGF, HERC1,
HERC4, HGSNAT, HIF1A, HIP1, HIPK3, HNRNPC, HNRNPH1, HOMER2, HP1BP3, IFT88, IGBP1, IGF2BP2, IGFBP3, IMMP2L, INPP4B, IQCB1, ITFG1, ITFG2, ITGAV, ITPR2, ITSN2, IWS1, JADE1, JDP2, JMJD1C,
KANSL1, KATNIP, KCNT2, KDM5A, KHDRBS1, KIF16B, KIF3B, KIFC3, KLF12, KPNA1, KYNU, LARS2, LGALS3BP, LGR4, LIMCH1, LIPH, LLGL2, LMTK2, LPGAT1, LPP, LRBA, LRMDA, LRPPRC, LUC7L, MACF1,
MARK3, MCU, MED13L, MED14, MEIS2, METTL16, METTL8, MGAT5, MGLL, MGST2, MINK1, MKLN1, MLLT10, MMAB, MON2, MPZ, MRPS35, MSI2, MTA3, MTUS1, MUC5AC, MUC5B, MYH10, MYO19, MZF1,
N4BP1, N4BP2L2, NBEA, NCAPD3, NCOA1, NCOA7, NECTIN2, NEDD4, NEDD4L, NFAT5, NFIB, NFX1, NIBAN2, NLGN4Y, NOSTRIN, NOVA1, NPAS2, NPEPPS, NR2C1, NR2C2, NR4A1, NRG1, NRIP1, NRP1, NSMCE2,
NTN4, NUDCD3, NUMB, NUP98, OGA, OPHN1, OSBPL10, OSBPL8, OSMR, P3H2, PAFAH1B1, PAFAH1B2, PAN3, PAPPA, PAPSS2, PBX1, PCDH9, PCDHB16, PCED1B, PCNX2, PDE8A, PDZD8, PER2, PHF20L1, PI4KB,
PIKFYVE, PIP5K1A, PLA2G4A, PLD5, PLEKHA6, PLEKHH2, PLIN3, PLOD2, PLPP1, PM20D1, PMEPA1, POLR2A, PON2, PPM1G, PPP1R13B, PPP2CB, PPP2R1A, PPP3CA, PPP4R2, PRKAR1A, PRKCA, PRKCSH, PRKD3, PRPF8, PSD3,
PSEN1, PSME3IP1, PSME4, PSPH, PTAR1, PTBP2, PTER, PTGR1, PTK2, PTPN12, PTPRK, PUM2, PXDN, PXMP2, QRICH1, RAB35, RABEP2, RABGAP1, RAI14, RALGAPA1, RAP1B, RAP1GAP2, RAPH1, RARRES1, RASAL2,
RAVER1, RBFOX3, RBM6, RBPMS, RFX2, RFX7, RHOBTB1, RHPN2, RICTOR, RILPL1, RNASE1, RNF213, RPL19, RPS16, RRAGB, RRBP1, RRP7A, RSRC2, RTN3, SAMD8, SARAF, SCAF11, SCAI, SCN9A, SCRN1,
SEC11A, SEC31A, SEMA3C, SENP5, SEPTIN6, SERINC5, SERPINA2, SERPINB1, SESTD1, SETBP1, SETD2, SHANK2, SHLD1, SKIC3, SLC12A2, SLC22A23, SLC23A1, SLC25A2, SLC2A13, SLC2A3, SLC38A1, SLC39A11, SLC4A4, SLC6A4, SLC6A6,
SLCO3A1, SMARCB1, SMARCC1, SMC6, SMG1, SMOC1, SMURF1, SPIDR, SPSB1, SREBF2, ST6GAL2, STAM2, STAT3, STIM1, STK39, STXBP5, SUPT16H, SVIL, SYBU, SYNCRIP, TAF1B, TANK, TAOK3, TAX1BP1, TBC1D8,
TBCE, TCF12, TFCP2, TFPI, TGM2, THOC2, THSD4, THSD7A, TLE1, TMCC1, TMTC2, TP53, TPD52, TPM4, TRAF3, TRIM26, TRIM37, TRIM9, TRIO, TSPAN14, TTC17, TTC19, TTC28, TTC6, TTI1,
TUBGCP5, TXNRD1, UBA6, UBALD1, UBE2R2, UBR3, UGGT2, ULK2, URI1, USP32, USP34, USP53, USP9X, UTP6, VAMP2, VAPA, VCAN, VCL, VDAC2, VPS13C, VPS35L, VPS53, VSIG10, VTI1A, WDFY3,
WDR20, WDR26, WDR43, WDR72, WNK1, WWC1, WWOX, YAP1, YWHAQ, ZC3H3, ZC3HAV1, ZCCHC7, ZDHHC14, ZFAND6, ZFP36L1, ZKSCAN1, ZMYM2, ZMYM4, ZNF207, ZNF518A, ZNF609, ZNF644, ZNF791, ZNRF3, ZSWIM6
